RXFP4 knockdown 96h PC3
Homo sapiens, Enrichr library L1000 Kinase and GPCR Perturbations

Set type: genes differentially expressed after knockdown, knockout, mutation or overexpression of the named gene
Resource: https://clue.io/

Up-regulated or higher (300):
TSGA10, OCEL1, ERICH1, PHACTR2, MT3, PGAM1, NPY6RP, PRKCQ, FCGR1A, RGS12, SH2D3C, BRINP2, SLC30A9, ADCYAP1R1, APOC2, ATG2B, DLG1, SERPINB6, PNP, ADGRG6, RPAIN, MYEF2, ZNF74, PMPCB, KCMF1,
PHF3, MET, GPR37, TAAR3P, TNKS, N4BP2L1, RARB, MADCAM1, WDFY3, POLR2A, HLA-DPB1, ANKRD36, IFNA6, PNRC1, HSPH1, RARA, NEK11, BCL3, WNT7A, PGM1, PGCKA1, ZNF155, ZBBX, ENTREP2, TAF7L,
AFF2, PPCDC, SOX4, GNGT1, AFF3, LTA4H, EVI5, PRELID3B, DEFB126, ZNF345, PRO2012, TDG, CAPNS1, GNL3LP1, RBM42, HES1, RAB35, ATP10B, PPP4R2, GRB10, GRM3, YLPM1, ACTR2, ART3, ZBED4,
RTP4, ARSD, USP9X, KLHL9, TNXB, MED28, WDR82, H2AC4, FAM149A, GDF9, RALGDS, PPID, COPB2, MAST4, DNAJC28, ALAS1, ACE2, MINDY2, CASKIN2, FAM182B, CCNA1, ATP6V1D, SART3, HMOX1, KCNJ13,
RAD50, ING2, CREBL2, GHR, NPY5R, APC, PYY, CBLC, FGF21, SLC4A4, DIRAS3, NLGN4Y, CCZ1, QTGAL, MCF2L2, AKAP6, VAMP8, SKIL, CSTPP1, PIK3IP1, CRYBG2, TEKT2, SPATA1, HARS2, SGPP1,
CLDN16, KLF17P1, KMT2D, IGHA1, LIPA, FOXO3, CDK5RAP2, HCG4, PRKCB, FAM174B, RASAL2, MARCHF5, SETD2, GSTCD, PDGFA, ZCCHC14, MBOAT7, FAM13C, CDK13, AGO3, KDM3A, TULP4, B2M, C1orf21, PPP4R4,
CERNA1, RNF44, NFAT5, SQSTM1, CYP26A1, HOXC13, DOCK3, GNB5, NTSR1, SYNJ2, PSMB9, MECP2, UBXN2B, NECTIN1, IBA57, CHRNA10, CCIN, ALPG, BZW2, DNAI4, PRR14L, MYO6, CLDN10, HSBP1, ADI1,
SND1, DPPA4, OR10H2, LINC01587, RGS5, RFX3, IQCK, PRKAG1, LARP7, LAMA1, NSUN5, DNAJA4, ERN2, EDDM3A, ARTN, ADRB3, SLC17A5, FOXJ3, MAP1LC3B, USP9Y, FADD, OR11A1, ZFY, PCDHB13, ECHS1,
EAF2, KIF1C, SLC10A2, WIPF2, CFAP43, ZNF205-AS1, USP22, ACOT11, CANT1, CFAP45, AGPAT4, KSR1, COX7A2L, GORASP2, FAM20B, GAD2, IL12A, ZFHX2, GRIA3, ZIC4, LOC1720, ATP12A, EFL1, TOMM70, OR7C1,
FBXW11, MPRIP, AP1G1, TECR, CA8, SAMD9, TUBGCP4, FUT6, MAP2K5, TELO2, GTF2A1, FIG4, MAK, CALD1, DCLK1, IDS, PCNP, IKZF2, COL4A3, PKDREJ, TAS2R13, MED31, SRI, ADRA1A, VAX2,
ITPK1, AGBL2, DNAH6, POT1, FAM120A, TMEM238L, CYLD, KLHL24, DKFZP434C153, TNFRSF11B, DLGAP2, SUN1, DLG2, LOC157562, RCAN2, THAP9, FOXP3, ZNF280B, PAQR5, TTTY15, KHSRP, BTRC, MAGEB4, CDKN2A, PREPL,
CLOCK, SNAPC3, CD53, CDK19, KDM4C, SYT13, SLC2A4, DCAF16, ELF3, PKD2L2, SPR, CCDC106, TXNIP, ARNT, RPRD2, CCDC69, GOLPH3L, UBAP1, PEX26, CCDC92, VPS35, WDR5B, TRIM31, ENPP4, GLG1

Down-regulated or lower (300):
PPP2R5A, FAM110D, GP9, PAXBP1, GPR45, KLK15, LRRC37BP1, INPP5D, SPRY1, BBS7, APOC4, KXD1, RPS15, ICAM2, OR1D2, SERPINA10, ARMH3, EPB41, ZNF507, EXO1, INPP5K, GOSR2, PAPSS2, GPATCH3, DHX34,
CLCNKB, TEDC2, KCNQ1DN, C7, NPBWR2, DNAJC2, DISC1, DDX19A, CAD, STXBP6, CYLC1, SMAD6, FMNL1, SARDH, CHMP6, GABRG3, SCRT1, GP2, PIN1, GPLD1, TMX2, RPS28, MTERF4, TPRA1, SIRT3,
BSCL2, CYP2C8, FGFR4, UPK1A, SLC1A6, HOXB8, DHPS, GNRHR, TBC1D22A, SP2, CYP7B1, N4BP3, SHBG, DCAF1, SUPT7L, PRLH, ACAN, TMEM208, TONSL, SPAM1, KIF26B, TUSC2, PIWIL2, EVA1B, POLR3C,
RPL23A, PNPLA3, TSR3, GIPR, GRPR, ALOXE3, UTP14A, ZNF202, GNAT3, NUP88, APBB2, NUDT6, PLA2G1B, KIR3DL1, CPLX2, EGR1, FOXI1, PHLPP2, PHTF1, PAXIP1, HGFAC, TRIM15, POM121L9P, SLC4A10, ZNF442,
RPS10, RPL7A, ELAC2, XYLT2, SLC66A1, NUCB2, LOC100093698, ERCC3, ARHGEF4, EPB41L2, GPT, PSMC5, COL5A1, ARRB1, DAPK2, ADCY10, KEL, ZNF350, ZNF140, PTPN14, DHX57, CCL16, ITGAE, BIRC5, CTSF,
PCSK7, GH2, FAAP24, UGDH, BAG5, SLC22A17, NOVA1, NAA11, LMAN2L, KIR2DS1, PARP11, EPM2A, TJAP1, CD28, URB1, HROB, RPL7, KIR2DS5, NOL10, SLC25A42, MRTO4, IKBKG, OR5I1, DNMT1, RECQL5,
RFC5, TOP3A, PDZD7, GART, RBMY2FP, KPLCE, F2, ALG3, RAD51B, GPATCH1, CLDN14, RAB11FIP3, RBBP9, TRMT44, SPAST, LSM7, MEGF8, ZNF234, FIRRM, IL4, ABI2, ANKRD7, TG, TYR, FAM168A,
NTN3, B3GAT1, BRS3, EEF2KMT, COL8A1, FSHR, POU3F3, ZFP30, RNF25, ADGRV1, VASH2, YJU2, PLCB2, IGLV3-19, TMPRSS6, KCNAB3, AGXT, NME6, KAT2A, RAMP2, RAC3, TMEM50A, MAT1A, LOC254896, KHK,
SCNN1D, RRP15, BLOC1S1, DHODH, RBM19, ACTR1B, ZNF335, PES1, RWDD2B, PCDHGA11, WDCP, BORCS8, TAAR5, ZNF174, P2RX4, DELE1, CCNL2, GREB1L, MBD3, DHRS7, VTN, SLC20A2, SCLY, TECPR2, LOC100129648,
DUS2, PAH, SFI1, OR7E24, KIF2C, BYSL, LOC400084, LAIR2, ADAM20, CTDSP1, TEX41, KCNE2, CAMK4, DSCC1, MRPL20, KREMEN2, HEXA, GPR162, NAA80, NADK, ITGB5, CLTC, POLE, H2AC17, CACNG4,
TYW1, ZNF492, KRT83, SLC4A1AP, CDC45, GRIN2D, TUT1, SLC12A4, KIR2DS2, MRM2, PNPO, R3HCC1L, CALY, DRG2, PRDM16, PPIA, TRPM6, BUB1, MYO1A, LINC00474, RPS2, MAPK4, CCT8L2, ZMYM6, SPSB3,
AEN, RGS11, RBM12, OTOF, EPB41L1, TRAIP, SETD6, DLX6, COBLL1, AGTR1, NUP155, PCBP1, TBL1Y, CYB561D2, FBXL12, LOC100134713, SDF4, SLC5A4, LOC399904, NPAS1, TPST2, RPS3, SCAMP3, EIF5B, MLL4
